# LJP007 HCC515 24H-PHA-767491-0.12

Organism: Homo sapiens
Source: Enrichr library LINCS L1000 Chem Pert
Set type: genes differentially expressed after treatment with a drug or compound
Resource: https://clue.io/

Up-regulated or higher (34):
- IFRD2 (interferon related developmental regulator 2)
- JPT2 (Jupiter microtubule associated homolog 2)
- EPCAM (epithelial cell adhesion molecule)
- FABP5 (fatty acid binding protein 5)
- EFNB2 (ephrin B2)
- RRS1 (regulator of ribosome synthesis 1)
- S100A11 (S100 calcium binding protein A11)
- SPOCK2 (SPARC (osteonectin), cwcv and kazal like domains proteoglycan 2)
- TSPAN8 (tetraspanin 8)
- NKX2-2 (NK2 homeobox 2)
- ACTA2 (actin alpha 2, smooth muscle)
- SLC1A3 (solute carrier family 1 member 3)
- RARRES1 (retinoic acid receptor responder 1)
- HSP90B1 (heat shock protein 90 beta family member 1)
- TCFL5 (transcription factor like 5)
- STOM (stomatin)
- MSX1 (msh homeobox 1)
- ODC1 (ornithine decarboxylase 1)
- TBX2 (T-box transcription factor 2)
- FABP1 (fatty acid binding protein 1)
- COL3A1 (collagen type III alpha 1 chain)
- CRELD2 (CRELD disulfide isomerase 2)
- FABP7 (fatty acid binding protein 7)
- PLBD1 (phospholipase B domain containing 1)
- IFITM1 (interferon induced transmembrane protein 1)
- PLTP (phospholipid transfer protein)
- S100P (S100 calcium binding protein P)
- HSPD1 (heat shock protein family D (Hsp60) member 1)
- NOP56 (NOP56 ribonucleoprotein)
- GNAI1 (G protein subunit alpha i1)
- DKK1 (dickkopf Wnt signaling pathway inhibitor 1)
- TFPI (tissue factor pathway inhibitor)
- SLC11A2 (solute carrier family 11 member 2)
- RBP1 (retinol binding protein 1)

Down-regulated or lower (50):
- PMM2 (phosphomannomutase 2)
- SEMA3C (semaphorin 3C)
- DIPK1A (divergent protein kinase domain 1A)
- RGS13 (regulator of G protein signaling 13)
- FAM114A1 (family with sequence similarity 114 member A1)
- SCGB1D2 (secretoglobin family 1D member 2)
- CD74 (CD74 molecule)
- NKX3-1 (NK3 homeobox 1)
- POU2AF1 (POU class 2 homeobox associating factor 1)
- WDR7 (WD repeat domain 7)
- ADIPOQ (adiponectin, C1Q and collagen domain containing)
- PLAAT3 (phospholipase A and acyltransferase 3)
- ETV1 (ETS variant transcription factor 1)
- SCGB2A1 (secretoglobin family 2A member 1)
- CYP4B1 (cytochrome P450 family 4 subfamily B member 1)
- JCHAIN (joining chain of multimeric IgA and IgM)
- OLFM4 (olfactomedin 4)
- IGHM (immunoglobulin heavy constant mu)
- HMG20B (high mobility group 20B)
- CPB1 (carboxypeptidase B1)
- RNASE4 (ribonuclease A family member 4)
- CPA3 (carboxypeptidase A3)
- NNMT (nicotinamide N-methyltransferase)
- DENND1B (DENN domain containing 1B)
- VCAN (versican)
- HLA-DRA (major histocompatibility complex, class II, DR alpha)
- INSIG1 (insulin induced gene 1)
- PLXNC1 (plexin C1)
- IGL (immunoglobulin lambda locus)
- SCGB2A2 (secretoglobin family 2A member 2)
- SHTN1 (shootin 1)
- AZGP1 (alpha-2-glycoprotein 1, zinc-binding)
- NDN (necdin, MAGE family member)
- THBS1 (thrombospondin 1)
- CA2 (carbonic anhydrase 2)
- HLA-DRB1 (major histocompatibility complex, class II, DR beta 1)
- IGF1R (insulin like growth factor 1 receptor)
- SERPINE2 (serpin family E member 2)
- HNMT (histamine N-methyltransferase)
- MS4A1 (membrane spanning 4-domains A1)
- NR1H2 (nuclear receptor subfamily 1 group H member 2)
- CCN3 (cellular communication network factor 3)
- HLA-DPA1 (major histocompatibility complex, class II, DP alpha 1)
- BICC1 (BicC family RNA binding protein 1)
- PBX3 (PBX homeobox 3)
- RABGAP1L (RAB GTPase activating protein 1 like)
- BAX (BCL2 associated X, apoptosis regulator)
- TIMP3 (TIMP metallopeptidase inhibitor 3)
- ZNF395 (zinc finger protein 395)
- PRKAR2B (protein kinase cAMP-dependent type II regulatory subunit beta)
